Organism: Homo sapiens
Source: Harmonizome dataset LINCS L1000 CMAP Chemical Perturbation Consensus Signatures
Set type: small molecule perturbation
Association: gene-small molecule associations by differential expression of gene following small molecule perturbation
Measurement: gene expression by L1000 assay

Increased expression (187):
CLASP2, RNASEH2B, CDK8, SMC5, CHUK, VCAM1, DNAJC12, CPB1, CXCL13, CEP70, METTL4, STX8, FYB1, BCKDHB, ACTR6, ISCA1, CLCN5, ZBED8, FUBP3, C1orf54, DSCC1, TRMT1L, TMEM131L, TEAD1, CCR5,
TRIM23, BNIP3, IMPA1, LDLRAD4, PTTG3P, ENPP4, STAC, RLIG1, TRAT1, PTPN22, CDC40, HMGN4, CCL8, MTMR6, ATP5MJ, TFEC, AIMP1, DNAJB14, TMEM38B, AP1AR, TRDMT1, SLC14A1, PLEKHF1, COX7A2L, ZMYM6,
ARB2A, FPGT, DEPDC1, GLOD4, GZMK, PDLIM3, SHQ1, NSL1, PSMB9, PUS7L, NCF4, GZMA, CXCL11, SP4, APOOL, HLA-DRB6, SIKE1, CD53, UBE2N, PCP4, DHRS7B, CXCL9, SOCS5, PRPF38B, STXBP3,
MILR1, MTHFD2L, ZMYM4, ITGA8, APPL1, CDC27, IGFBP7, SKP1, CDK1, NKG7, RANBP6, MOSPD1, CLK4, FBXO3, ARF4, GNG10, ERCC6L, TTC13, TCEAL1, BLTP3B, IFIT5, ADRB2, ITGB3BP, HCLS1, ALG6,
ENPP1, UPK1A, COMMD8, LMOD1, TMEM183A, APIP, ABHD10, PIGK, MAPRE1, MFAP3, UFL1, CLCN4, ACADSB, TOR1AIP1, HAUS3, P4HA1, MED21, RRAGB, PDE5A, CUL2, HSD17B11, NDUFA5, C9orf40, SAMSN1, ZNF257,
HERC3, PLGRKT, KAT2B, EOGT, GLMN, MEAF6, SLC25A36, SPRYD7, NECAP1, GMFG, CLEC7A, CCDC69, FAM114A2, PPFIBP1, TMEM14A, LCP1, ZNF248, GPD1L, CSRP2, SNRPN, TRIAP1, RMI1, HTR2C, FGL2, TMEM80,
EIF4E, TUBD1, RSAD2, PDSS2, ERI2, TAF11, ZNF45, STRAP, LIFR, BIRC2, SMAD5, SNX3, POLE3, RAG1, TLR1, TMEM165, TMOD1, TAS2R4, AKAP7, CKS2, MRAP, SNX4, LRRC40, POLB, PCTP,
TRIM13, LDAF1, RB1, POU4F2, ITGA1, SUB1, TWF1, CXCL10, EFHC2, HMGN3, EVI2A, LIAS

Decreased expression (241):
SOX4, SPTBN2, INF2, ADGRG1, PLCG1, DBNDD1, PCIF1, MARK2, ARHGEF16, PRKD2, CTSD, PMEPA1, SETD5, KMT2A, SBF1, BAZ2A, MYBL2, RGS6, SPTLC2, SNED1, CLIP3, ZBTB7B, MYO1E, PLEC, NCOR2,
IL22RA1, LSR, CACNB3, BICRA, KLF6, KDM4B, LRFN3, UNC93B1, SMG9, PICK1, CNOT3, DGAT1, ARHGEF11, DNM1, ELAVL1, ENTPD6, CSK, HKDC1, PYGB, MICALL1, CLN6, PAFAH1B3, TOP6BL, RGCC, NOS1AP,
UNC119, PIK3R2, EPS8L3, DTX2, CPSF1, DHX34, NUDC, ITGB5, PRRC2A, GRINA, PPDPF, HSP90B2P, ETS2, HDAC9, TMEM151B, PLK3, CIC, HMGA1, STRN4, SEMA3C, ABCC1, GSTM2, TMEM8B, KDELR1, MMP24,
EDN1, MEX3D, PTOV1, TRPC4AP, NINJ1, ZNF446, FLNB, PRPF31, SFTPA2, UBAP2L, NPIPA1, CBR1, PEX2, CARM1, ABI2, SLC3A1, NBEAL2, FXYD2, EPHB4, MNMIP1, ARID1A, LRRC41, TICAM1, GAL3ST1, TSEN34,
ADAP1, SLC35C1, SCRIB, GORASP2, KMT2B, COL17A1, TCF3, SF3B4, COG4, AHNAK2, ANKLE2, GNB2, RRP1, PRKCD, KIF13B, SH3BP2, SERPINE1, TBC1D22A, ITGB4, PPP2R1A, SIN3B, HNRNPDL, IMPDH1, RHBDF2, PSMD1,
LDLR, LIMK1, CERS2, ARID5B, LILRB1, EPB41L1, KLK10, GJC2, SPMAP2, ATP2B2, SLC35H1, WIZ, CABP5, MGLL, TRAM2, SGK2, RNF126, MBOAT7, OR7E14P, MAPK3, CSNK1E, VEGFB, IGF1R, PORCN, EVPL,
ROS1, HDLBP, CUX1, CLC, MDH2, ABHD4, TRAPPC14, PILRB, DDR1, GSTP1, CPTP, MYO15B, OGFR, MALL, ISYNA1, HSF1, NUP62, MYO1A, GUCY2C, CBLC, YIF1B, LRP3, GMPPA, PML, TUBB2A,
ACTN4, EDC3, SOX2, PPP5C, STK25, RUFY2, TCF25, FOXRED2, DEAF1, LSM14B, CAMK1D, EPHB6, CAPN15, HDAC11, PKD1P1, RHOD, CAPNS1, MGAT4B, TMEFF1, ARL4C, RBMS1, FARP2, TMEM94, MISP, MLEC,
ZC3H3, ITGB3, U2AF2, GCNT3, TET3, PES1, SAMD4B, VCP, RUFY1, VAC14, NUP188, DCTN1, PRR36, BCKDK, SCEL, PPP6R1, NOP53, LRRC8E, CUEDC1, R3HDM4, CDK2AP2, SLC38A12, SMG5, XRCC5, PLXNA3,
UCHL1, STX1A, APH1A, PDIA5, SMAGP, CLN3, CRYBA4, NEDD9, DPP3, GSTM1, MGRN1, CDT1, RPS20, CEP170B, FMR1, ACVR1B

Set: BRD-K54089081
